Organism: Rattus norvegicus
Source: Enrichr library Drug Perturbations from GEO
Set type: genes differentially expressed after treatment with a drug or compound
Resource: http://www.ncbi.nlm.nih.gov/geo/

Up-regulated or higher (288):
Abcb10, Acaa1b, Acadl, Acadm, Acadsb, Aco1, Acox1, Acsl1, Acsm3, Actg1, Adh1c, Ahcy, Ahcyl1, Aifm1, Ak2, Akr1b1, Akr7a2, Akr7a3, Aldh1a1, Aldh1l1, Aldh6a1, Ampd3, Aqp3, Arcn1, Arg2,
Arl4d, Arpc4, Aspg, Atp1a1, Atp1a2, Atp1b1, Atp5f1e, Atp6v0e1, Atp6v1g3, Bcat2, Bcl6, Bnip3, Bsnd, Ca3, Calb1, Caskin2, Cbs, Ccnd1, Cd36, Cdc50a, Cdk2ap2, Cdkn1c, Chuk, Cidea, Cisd1,
Ckb, Coa8, Cobll1, Colec12, Cox5a, Cox6c, Cox7a2, Cox8b, Cpt1b, Crim1, Cryab, Csrp2, Ctsd, Cyb5r3, Cyc1, Cyp1a1, Cyp2c11, Cyp2d1, Cyp2e1, Defb1, Dhx15, Dmgdh, Dnase1, Dpp4, Echdc2,
Echs1, Eef1a1, Ehhadh, Eif4g2-ps1, Emcn, Etfb, F2r, Fabp3, Fabp4, Fabp5, Fau, Fhl1, Fmo3, Fn1, G0s2, G6pc1, Gadd45a, Gcdh, Ggh, Glul, Gnas, Gng13, Gnpnat1, Got1, Gpi,
Grpel1, Gsta1, Gstm2, Gsto1, Gstp1, Gstt3, H2az1, Hacl1, Hbb-b1, Hibadh, Hmgb1-ps33, Hnf1b, Hsd17b12, Hsd17b4, Hykk, Id1, Id2, Id4, Ier3, Igfbp5, Igfbp7, Ilf2, Inmt, Ivns1abp, Kap,
Kcnj1, Kcnj16, Kdelr2, Khk, Klk1, Klk1c10, Laptm4a, Lats2, Ldhb, Lgals1, Hbbl1, LOC100359995, Mrps6, LOC100912446, Micos13, Slc7a12, LOC501038, Rbbp4, LOC683751, Hbb-bt, Lpl, Lrrc58, Mal, Mat2a,
Matn1, Mccc1, Mdh2, Me1, Mecom, Mep1a, Mgst1, Mgst3, Mid1ip1, Mlc1, Mrfap1, mt-Nd1, mt-Nd2, Mtmr6, Muc1, Myh10, Mylip, Nat8, Ncoa4, Ndrg2, Ndst1, Ndufa3, Ndufab1, Ndufb11, Ndufb9,
Ndufs5, Noct, Ca2, Nudt4, Osbpl8, Pcbp1, Pccb, Pck1, Pdhb, Pgam1, Phyh, Pigr, Pim3, Pink1, Plpp1, Plvap, Por, Ppic, Ppp1r1a, Prdx3, Prdx5, Prdx6, Prss35, Psmb1, Psmb2,
Rab29, Rab9a, Rap1gap, Rbm3, Rbp7, Retsat, Gtpbp4, Rgn, Rhcg, Rpl10, Rpl11, Rpl14, Rpl18a, Rpl23a, Rpl26, Rpl32, Rpl34, Rpl41, Rpl5, Rpl9, Rps10, Rps14, Rps15a, Rps16, Rps27,
Rps3a, Rps6, Rps7, Rtn4, S100a4, S100a6, Sacm1l, Sarnp, Scamp3, Scd, Scn1b, Septin4, Sgk1, Slc13a2, Slc13a3, Slc15a2, Slc17a5, Slco1a8, Slc22a13, Slc22a2, Slc22a19, Slc22a25, Slc25a10, Slc25a30, Slc25a4,
Slc25a5, Slc26a4, Slc38a2, Slc3a1, Slc4a11, Slc6a12, Slc6a6, Slc7a13, Slco1a1, Slco1a6, Slco4a1, Snrpd2, Snx9, Sostdc1, Spp2, Srebf1, Stard10, Steap4, Sugct, Susd3, Tek, Tfcp2l1, Tff3, Timp3, Tinagl1,
Tmbim1, Tmbim6, Tsc22d3, Tspan12, Tuba4a, Ucp1, Ugp2, Umod, Uqcrq, Usp10, Vdac3, Xbp1, Ywhae, Ywhaq

Down-regulated or lower (310):
Ifi30, Tpmt, H3f3b, Pdia3, Naa38, RT1-Bb, Fxyd4, Adipor1, Rpl31, Cmas, Morf4l2, Rps11, Cndp1, Resp18, Mmd, Slc22a30, Sdc4, Rps5, Atp5f1b, Hdac6, Igf2r, LOC100365899, Cst3, Rasl12, Psat1,
Adgrg1, Gatm, Lactb2, Ass1, Akr1a1, Slc27a2, Sult1b1, Dab2, Irs2, Ptges3, Cyp4a3, Tsc22d1, Lrp2, Pllp, mt-Nd3, Rpsa, Abhd14a, Ptbp1, Tmem98, Ubb, Rbks, Mgp, Slc13a1, Myo6, Gclc,
Cyp4a8, Nop10, Tmem174, Ap2s1, Rps29, Prep, Rpl8, Fuca1, Slc22a12, Acy1, Gabarapl1, Slc34a2, Gcsh, Slc17a1, Iah1, Idh3g, LOC100362049, Cd74, Igsf11, Apom, Hspd1, Calr, Ppdpf, Litaf, Hsd11b1,
Rpl37a-ps12, Acss2, Pah, Mtch1, Spns2, Ctdsp2, Ppp1ca, Aadat, Mt1a, C20h6orf89, Gprc5c, Ubl3, Smagp, Hspe1, Hmgn2, Pgpep1, Qdpr, Fth1, Hmgn3, Tmigd1, Slc22a6, Errfi1, Esd, Hsp90aa1, Slc6a20b,
Prdx1, Cxcl16, Idh1, Plpp2, Serf2, Ly6i, Il33, Naglt1, Ppp1cc, Sord, Atp5pd, Pc, Ndrg1, Anapc13, Glyat, Rps2-ps42, Sult1c2, Chpt1, LOC100361467, Acbd5, Glrx5, Napsa, RT1-A3, Slc22a18, Nat8f5,
Slc17a3, Gss, Tex264, Amacr, Ctsa, Sdhc, Pter, Aldh9a1, Cndp2, Spp1, Gpx1, Slc22a5, Dhrs7, Serinc3, Alg9, Aqp2, Fcer1g, Espn, Chchd2, Mt2, Slc7a7, Fahd2a, Abcg2, Ddah1, Nit2,
Ubd, Tinag, Miox, Tpp1, Prelid1, Cys1, Nat8b, Atic, Ftl1, HBA1, Dctn1, Rpn2, Clta, RT1-Da, Grina, Nid1, Col3a1, Sap18, Rps3, Aldh2, Rps2, Akr1c3l1, Mapkapk2, Fbp1, Ppp2r1b,
Pgrmc1, Polr2l, Atp5mc3, Slc29a3, Rps12, Nme2, Abhd17c, RT1-CE12, Slc47a1, Swi5, Atp6v0d1, Uba52, Tmem185b, Ccng1, Commd3, Tmem176a, Fam241b, Stmn1, Cd24, Tmlhe, Cd63, Rab8a, Mgll, Slc12a1, Aldh7a1,
Nqo2, Acsm2, Mbd2, Havcr1, Kyat1, Sfrp2, Col4a2, Sae1, Tmem37, Arl2bp, Kmo, Prom1, Dao, Tmsb4x, RT1-Db1, Scd, Clic4, Timm8b, Plau, Ugt2b15, Rida, Pcbd1, Ddt, Nit1, RT1-T24-4,
Pdzk1ip1, Atp5mg, Cldn2, Lamp2, Nnt, Hsp90b1, Ugdh, Comt, Tuba1c, Fxr2, Plac8, Tmem50a, Rhob, Plscr2, Hspa8, Anp32a, Ggct, Slc22a1, Gba3, Zdhhc6, Pth1r, Smim24, Xylb, Myl6, Rpn1,
Cyp4f1, Rps18, Hgd, Rell1, Clic1, Hmgn1, Mcl1, Mrps33, Cltrn, Gsta5, Nid2, Cotl1, Ctsl, Rab5if, Dpp7, Ccdc6, Cox8a, Tnfaip8, Gpx3, Nme7, Fst, Haao, Pdzk1, Pf4, Spink1,
Cyp2c23, Ctsb, Slc34a1, Rimbp2, Slc7a9, Odc1, Lyz2, Lztfl1, Gng7, Rpl7a, Apmap, Cpq, Aspa, Suclg2, Npy, Dhcr24, Tmem35b, Anpep, Cldn10, Smg9, Sod1, S100a9, Tma7, Hint2, Calml4,
Cox6a1, Trrap, Bsg, Gnl3l, Tspan3, Cox14, Slc26a1, Acmsd, Uqcrc2, Ccni

Set: rosiglitazone DB00412 rat GSE7193 sample 2811
Study: GSE7193
